Organism: Homo sapiens
Source: CM4AI KOLF21J CRISPRi Gene Perturbation Atlas, Harmonizome

Up-regulated genes (198):
ADH1C, ADTRP, AGT, AHSG, ALAS2, ALDH3B1, AMDHD1, AMIGO3, ANKRD55, ANP32B, AP3S1, AQP7B, ARL14EPL, ARMS2, ASB17, ASB9, ASCL5, AZI2, BNIP5, BTC, C1GALT1C1L, C1orf162, C2CD3, C5orf58, CATSPER1,
CCDC154, CCSER1, CDH19, CEMP1, CFAP206, CLEC16A, CLEC2B, CLEC4D, COL19A1, COL6A5, COX7B2, CSNK1G3, CSNK2A1, CST11, CTSS, CYB5R1, DAXX, DDX25, DEFB107B, DIP2B, DLK1, DNAJA2, DNAJC5G, DNTT, DRC1,
DRD1, EBLN2, ELOA2, EMILIN3, FAM187B, FBXL13, FBXO31, FCGR3B, FETUB, FGF6, FNDC1, FOLR3, GABRA6, GJB4, GLUD2, GPATCH11, GPR50, GSTT4, GZMM, H3C14, HELT, HHEX, HLA-DQA1, HRCT1, HTRA4,
IFI35, IFNK, IGFL2, IL19, IL21R, IL5RA, JAML, KLK4, KRT17, LHB, LMTK2, LOC128125816, LRRC61, LURAP1L, LY6S, LYSMD3, MAMDC4, MEPE, MIA, MINAR2, MITF, MMP10, MON1B, MRLN, MSLN,
MSRA, MUC5B, MYO1G, NACA2, NAT2, NDP, NEU4, NLK, NLRP9, NMNAT3, NPIPB9, NRGN, NSMCE4A, NT5C1B, NUBPL, NXNL1, OR1A1, OR2L2, OR5A1, OR8H1, PCDHGA9, PCDHGB1, PGM5, PIGZ, PIH1D2,
PIK3CB, PKD1L1, PKHD1, POLD4, POU3F2, PRLHR, PRSS57, PSMB7, PTDSS2, PTPN20, PTPN7, PTPRH, PTX3, REN, RIIAD1, RNF10, RSPH4A, RTL4, RTL9, RTN4, S100A5, SCG2, SCGB1A1, SCN3A, SEMA4D,
SLC17A2, SLC32A1, SMPX, SOSTDC1, SPAAR, SPATA31H1, SPATC1, SPI1, SPMIP11, SPOPL, SPSB1, SRGN, SRPX2, SSTR5, STMND1, STRIP1, STRIT1, STYXL2, TCN1, TEKT2, TEX38, TG, THBD, TMEM150B, TMIGD3,
TMPRSS13, TMPRSS15, TMPRSS6, TNFRSF14, TNMD, TRIM10, TRIM77, TSLIG3B, TSSK1B, VAX2, WFDC9, XCR1, ZBBX, ZBTB7A, ZC3H11C, ZC3H12D, ZNF267, ZNF366, ZNF384, ZNF436, ZNF66, ZNF726, ZSCAN5B

Silenced gene: SORT1
